Organism: Homo sapiens
Source: Enrichr library LINCS L1000 Chem Pert
Set type: genes differentially expressed after treatment with a drug or compound
Resource: https://clue.io/

Up-regulated or higher (109):
ACBD3, ACP1, ACTN2, ADCY2, ADH5, AK2, AKR1C2, ANGPT2, ANK2, ANP32A, ANPEP, ARHGEF18, ARHGEF3, ARID5A, ARL4C, ASRGL1, ATP11A, ATXN10, BCKDK, BCL10, BCR, BMP8A, BTF3P11, C5, CARMIL1,
CCDC144A, CCL25, CDH3, CDHR1, CENPM, CEP76, CHMP6, CNTN1, COL1A1, COL8A2, COPS7A, COQ8A, CORIN, CORO2B, CORT, COTL1, COX16, CPA4, CPS1, CRCP, CROCC, DBH, DCAF10, DNAH3, DNAH9,
DNMT3L, DOCK9, DRD2, DSE, DSG2, DUSP6, DYNC2LI1, DYRK1B, ELAVL1, ENTREP3, EPN2, EPOR, ERLIN1, ESR1, FBXL12, FBXO9, FOXRED2, FRS3, FRZB, FSCN1, GADD45A, GDI2, GNG5, GRID2, GRIK1,
GYS1, HBB, HEMK1, HHLA1, HLA-B, HLF, HNF4G, HSD17B11, LSM14A, MAIP1, MARS1, MNAT1, MTMR7, MVB12B, NOL7, NOS3, NOTCH1, PCDH7, PLS1, POLD4, POLE2, PRKAG2, PTGDR, PTK2B, RAP2C,
RBM15B, RPA2, SLC27A3, TFPI, TRAPPC3, USP22, VIPAS39, VWA7, ZNF16

Down-regulated or lower (62):
- CYP2A7P1 (cytochrome P450 family 2 subfamily A member 7 pseudogene 1)
- RAB11FIP2 (RAB11 family interacting protein 2)
- IGF1R (insulin like growth factor 1 receptor)
- ARHGAP33 (Rho GTPase activating protein 33)
- LCOR (ligand dependent nuclear receptor corepressor)
- ENSA (endosulfine alpha)
- RREB1 (ras responsive element binding protein 1)
- ABCE1 (ATP binding cassette subfamily E member 1)
- AVEN (apoptosis and caspase activation inhibitor)
- CLEC7A (C-type lectin domain containing 7A)
- HNRNPL (heterogeneous nuclear ribonucleoprotein L)
- YRDC (yrdC N6-threonylcarbamoyltransferase domain containing)
- GLRX3 (glutaredoxin 3)
- ZNHIT3 (zinc finger HIT-type containing 3)
- HLF (HLF transcription factor, PAR bZIP family member)
- HUNK (hormonally up-regulated Neu-associated kinase)
- NRSN2 (neurensin 2)
- EID1 (EP300 interacting inhibitor of differentiation 1)
- NRTN (neurturin)
- COA1 (cytochrome c oxidase assembly factor 1)
- ZNHIT6 (zinc finger HIT-type containing 6)
- ZNF783 (zinc finger protein 783)
- CNOT7 (CCR4-NOT transcription complex subunit 7)
- TSR3 (TSR3 ribosome maturation factor)
- CEP68 (centrosomal protein 68)
- REEP4 (receptor accessory protein 4)
- INPP5B (inositol polyphosphate-5-phosphatase B)
- CACNA1I (calcium voltage-gated channel subunit alpha1 I)
- IGF2R (insulin like growth factor 2 receptor)
- ZNF787 (zinc finger protein 787)
- ATP5MJ (ATP synthase membrane subunit j)
- GYG2 (glycogenin 2)
- CDYL (chromodomain Y like)
- PKLR (pyruvate kinase L/R)
- HLTF (helicase like transcription factor)
- ZNF79 (zinc finger protein 79)
- CHPF2 (chondroitin polymerizing factor 2)
- EIF5A (eukaryotic translation initiation factor 5A)
- CHD8 (chromodomain helicase DNA binding protein 8)
- ANXA11 (annexin A11)
- GUSBP11 (GUSB pseudogene 11)
- HBB (hemoglobin subunit beta)
- ID2 (inhibitor of DNA binding 2)
- BAD (BCL2 associated agonist of cell death)
- CDC16 (cell division cycle 16)
- OXCT1 (3-oxoacid CoA-transferase 1)
- KCNA6 (potassium voltage-gated channel subfamily A member 6)
- PLSCR1 (phospholipid scramblase 1)
- BCL6 (BCL6 transcription repressor)
- ATP8B4 (ATPase phospholipid transporting 8B4 (putative))
- LINC01565 (long independently transcribed non-coding RNA 1565)
- IFNA2 (interferon alpha 2)
- CAPN10 (calpain 10)
- KAZALD1 (Kazal type serine peptidase inhibitor domain 1)
- EPHX2 (epoxide hydrolase 2)
- CSGALNACT2 (chondroitin sulfate N-acetylgalactosaminyltransferase 2)
- FH (fumarate hydratase)
- DNAJC22 (DnaJ heat shock protein family (Hsp40) member C22)
- IREB2 (iron responsive element binding protein 2)
- PDE4DIP (phosphodiesterase 4D interacting protein)
- BBIP1 (BBSome interacting protein 1)
- IL16 (interleukin 16)

Set: CPC006 MDST8 6H-cay10594-20.0
